NUDT4B
Homo sapiens, CM4AI KOLF21J CRISPRi Gene Perturbation Atlas, Harmonizome

Up-regulated genes (208):
ABCA8, ACKR3, ACTR3C, AGR2, AK4, ALG10B, ALLC, ALOX15, ANKRD34A, ANXA8, APOA1, AQP1, ARHGEF39, ARMCX5-GPRASP2, ARRDC5, ATP5F1A, AVPR1A, B4GALNT1, BHMT2, BICRA, BIN2, BSG, C14orf93, C1GALT1C1L, C3AR1,
CABIN1, CABP4, CABP7, CCDC166, CCDC42, CCR3, CD14, CD300LF, CD48, CD80, CFAP97D2, CHRDL2, CHRNA1, CHRNA2, CIMAP1B, CPT1A, CSMD2, CSRP1, CST7, CSTB, CT55, CTAGE1, CYSLTR1, DAPP1, DEPTOR,
DERPC, DGCR6, DGKI, DLX3, DMTN, DNASE1L2, DQX1, EDDM3A, EPX, FAM177B, FATE1, FITM1, FOXA2, FOXI2, FOXR1, GAST, GBP4, GCC2, GDA, GNRH2, GOLGA8M, GPR6, GPR85, GRAPL, H3-7,
HAPSTR2, HBA1, HHEX, HHIPL2, HLA-DOB, IHO1, IL26, IL36R, IL5, IQCF1, IRF5, ISL1, ITK, KCNA6, KCNJ1, KCNJ5, KLHL1, KREMEN2, LACTB2, LCT, LOC128125816, LPAR5, LRRC31, LRRC49, MAG,
MAGED4, MEIKIN, MGAM2, MINDY4B, MORN4, MOS, MPP4, MSLN, MYBPHL, NECAP1, NFKBIA, NQO1, NR1I3, NSUN6, NXPE4, OAS2, OR8J1, ORM2, OTOL1, OTOP2, OXGR1, OXT, P2RY6, PAGE2B, PAGE4,
PCDHA7, PCDHGB2, PDF, PDS5B, PGR, PHOSPHO1, PITRM1, PITX2, PNMA6F, POLD1, PPP1R3G, PREX2, PRICKLE4, PSAPL1, PSG8, PTGER2, QNG1, RBAK, REELD1, REG1A, RETNLB, RFPL3, RMI1, RNF224, ROPN1B,
RTP4, SCARA5, SCGB2B2, SCN5A, SEC14L3, SFTPB, SIAH3, SIX6, SLC17A6, SLC27A1, SLC32A1, SLC4A1, SLC6A12, SLC6A4, SMKR1, SMPD3, SPEF1, SPRR2F, SSTR5, STAG3, STEAP4, STIMATE, STRA8, SYNE3, SYNGR4,
TAS2R41, TBC1D3I, TGIF1, TIMD4, TLX2, TMPRSS12, TMPRSS5, TNFRSF13B, TPBG, TPSD1, TRADD, TREML1, TRIM31, TRMT5, TTC24, TUBA4A, UCP3, USH1G, USP27X, UTP25, VIT, WASHC5, WFDC9, WNT10B, XCL1,
ZBED4, ZC3H10, ZC3H11D, ZIC3, ZNF143, ZNF32, ZSCAN12, ZSCAN26
